Organism: Homo sapiens
Source: CM4AI KOLF21J CRISPRi Gene Perturbation Atlas, Harmonizome

Up-regulated genes (244):
ABTB1, ACCSL, ACTL10, ADAD2, ADGRE3, AGBL4, ALDH3B2, ALG10B, AMDHD1, AMN, APOC3, ARHGAP20, ARHGDIB, ATAD2B, ATOH1, AVPR1B, BBS4, BCO1, BEX5, BNIP5, BPIFC, BRME1, BTG4, BTN1A1, C19orf67,
C1GALT1C1L, C3AR1, C8orf89, CACNG3, CARD14, CBFA2T3, CCDC9B, CCL3, CDIN1, CEACAM7, CELA3B, CFAP53, CHI3L2, CHRNA6, CHST6, CIB4, CLEC4D, CNBD1, COMMD3, COX7A1, COXFA4L2, CPLX1, CRHR1, CROT, CSTL1,
CXCL1, CYP2A6, CYP2F1, CYP2J2, DENND6B, DLX3, DRP2, ECH1, EHD4, EHF, ELAVL2, ENKUR, ENPP7, ENY2, EPO, ERAP2, EVI5L, F12, F2RL2, F7, FAABTP, FAM167A, FAM90A12, FBXO40, FGF21,
FGR, FHIP1A, FIG4, FMN2, FOSB, FRMD7, GAB3, GABPB2, GABRB2, GAD2, GALNT9, GCNT3, GFAP, GFI1B, GGT7, GJB6, GLIPR1, GPR26, GRAP, GRIN1, GRM2, GUCD1, HGSNAT, HLA-DRA, HNF4A,
HRG, HRK, HSD17B13, IFT27, IL19, IL27, IL5, ITGA11, ITGA8, ITIH2, KCNA2, KCNK10, KCNU1, KCNV1, KIAA1210, KIAA1755, KLHL2, KRT80, LIMS4, LOC728743, LRRC32, LY6G5C, LY6G6C, MAB21L1, MDGA1,
MEIKIN, MGAM, MRPL45, MTERF1, MYH13, MYL10, MYO18B, NANOGNB, NBPF3, NEURL4, NFAM1, NIM1K, NMUR1, NOL12, NOL9, NOXO1, NPIPA8, NPIPB9, NR4A3, NRN1, NSDHL, NXNL2, ODAD1, ODAPH, OOSP3,
OR10A4, OR2A5, OR3A1, OR56A1, OSGIN1, P2RY13, PAX7, PAX8, PCDHA7, PCDHGA2, PCDHGC3, PDCD1, PDE6C, PDIK1L, PGBDF, PITX1, PLB1, POTEF, POU4F1, PROZ, PRR15L, PRR22, PRR4, PRRC2A, PRRT1B,
PSPC1, PVALB, REELD1, RGPD1, RGPD4, RIMBP2, SAPCD1, SEMA4A, SFXN3, SLA, SLC10A5, SLC22A10, SLC22A11, SLC22A24, SLC26A4, SLC26A9, SLC28A1, SLC4A1, SLC5A10, SLC6A12, SLC6A2, SMYD1, SPAG4, SPATS1, SPDYE1,
SPEM1, SPMIP1, SPMIP2, ST6GALNAC2, STXBP5L, SULF2, SULT1B1, SULT2A1, TAL2, TAS2R46, TBX3, TCAP, TCTN1, TEKT1, TEX55, TGM5, THSD1, TIPIN, TMEM171, TMEM191B, TMEM273, TMEM86B, TMIE, TMPRSS11F, TNS4,
TRIML1, TSPAN19, TTLL2, TTLL9, TUBA3D, TUBA4B, UNC93A, USP26, UTP11, VSTM1, VSTM2A, WNT7A, ZDBF2, ZFP69B, ZKSCAN7, ZNF200, ZNF366, ZNF626, ZNF648

Silenced gene: ZNF470
